Set: CPC006 A375 24H-cay10594-20.0
Species: Homo sapiens
Database: Enrichr library LINCS L1000 Chem Pert
Set type: genes differentially expressed after treatment with a drug or compound
Resource: https://clue.io/

Up-regulated or higher (83):
CA12, BATF, DUSP3, ITGA8, GMNN, ALMS1, DLGAP1, AKR1C2, HIC2, CDC20, NR0B2, ASCL1, NAXD, EMC8, TRIM2, ETS2, CLPX, AKR1A1, TENT4A, SPP1, CACYBP, CYP2E1, EPPK1, NOTCH1, COX5A,
CXCL11, STK10, CBLL1, HK2, CIB2, CDS2, CAPN9, DUSP22, DLGAP4, PTK2B, CFAP45, ARHGAP28, CCL8, COPS8, COL1A1, CIZ1, IL22RA1, DNAJC9, NR0B1, DSG2, CHRDL1, CPNE1, EPRS1, MSH6, HUS1,
CIAPIN1, CACNA1D, IFT122, CHRND, EIF1AX, CLCN7, GHR, CDK2, CDK2AP1, COPS7B, ABHD5, ABL1, ZXDC, CHMP2B, DENR, EIF5A, CR2, DAPK1, AKIRIN2-AS1, GRAMD2B, CLTA, ACBD3, GPR12, NOX4, CBFA2T2,
EP400, CRISP1, KANSL1L, DOCK2, CROCCP3, C11orf58, MX2, NR3C1

Down-regulated or lower (23):
INO80B, FOLH1, CREM, ABHD2, CHST3, EHD3, EML3, ATF7IP, FAM222B, PIGB, ARHGEF2, IMPG1, GATA3, CACNA1I, ADGRE3, ATP6V1D, PTPRC, EED, YJU2, GPX7, IFNA2, NRP1, SMG7-AS1
